Risedronate
Homo sapiens, Enrichr library LINCS L1000 Chem Pert Consensus Sigs

Set type: genes differentially expressed after treatment with a drug or compound
Resource: https://maayanlab.cloud/sigcom-lincs/#/Download

Up-regulated or higher (246):
PRKAR2B, CAMP, LAMP3, KRT19, ZNF91, MIS12, AGR2, CD59, RBP1, BACE2, CHODL, ALDH2, SDC4, PLA2G2A, PIPOX, POLD4, CDK9, C7, ALDH3A2, MDFIC, PGD, AKR1B1, PFKL, AKR1C1, TOX,
MRFAP1L1, ARHGAP29, FXYD2, RPL10, CLDN10, FKBP1B, DCPH1, OBSL1, EIF2S3, DNAJA3, LRRFIP1, ANXA4, DEPP1, SLC47A1, CRK, CANT1, PSAP, KANK2, NAT1, ACAT2, PALLD, ADH1B, NXN, VOPP1, RGS10,
MGP, ALDH1A3, ST3GAL1, FDPS, SNAI2, AHCYL2, FKBP11, TBC1D16, ARMCX1, IMPA2, MICA, ALDOB, PCK1, CDKN2A, PMEPA1, SPINT2, ATP2B4, WFS1, AP1M2, REG1A, THAP12, TRPS1, TIMM22, PRR13, WTAP,
TMEM100, SLC22A3, OLR1, GPX3, IKZF1, DKK1, NUPR1, TSPAN1, CNN3, SST, PDIA3, DDHD2, USP7, KIAA0040, BMP2K, SLC2A10, GCNT3, AKIRIN1, NHERF1, ABLIM1, SLC6A14, TRIM16, NME4, WFDC2, BFAR,
TACC1, CA12, ELF4, SERPINA5, RNASE6, NPC2, CDV3, CADM1, SEPHS2, SSX2IP, CETN2, PROM1, DNASE1L3, RAB11FIP1, NOTCH1, PLAAT3, OAT, HP, NPAS2, MICB, CRYM, PBLD, BST2, MRPS16, GCH1,
AKR1C2, KRT8, CEBPB, DLD, TNFRSF12A, CTSV, AKR1C3, COL5A2, ZDHHC6, ADAT1, BEX1, ACKR3, CEP57, BHMT2, CP, CHST15, IGFBP5, ST6GALNAC5, ASAP2, LMO3, FOLR1, THBS1, PAH, AKR1B10, PDXDC1,
FGFR4, E2F2, FBXO2, SLC35D1, S100A14, SPINK1, IDI1, CELF2, CDH1, AMIGO2, SELL, PAPSS2, RRS1, DHCR7, KRT7, PITX1, BRD4, SLC4A4, NPY1R, BLVRB, MSMO1, PPP1CA, MDK, TACSTD2, NEDD9,
DDX42, PDZK1, SDC1, CDC6, AMD1, CDK2AP2, VASH2, DYRK3, INAVA, MAGOH, NPR3, RHOD, ZMAT3, PIEZO2, TPD52L1, ABCC3, ST6GALNAC2, NINJ2, ZNF589, CD48, HPD, RAB17, ERAP1, LOX, RFK,
TCEAL2, SEMA3B, CAP2, UCHL1, DNAJB6, PLEKHF2, PSMF1, SKAP2, SLC7A7, TSPYL5, LSM8, FAM13B, PTGIS, TESC, ELP5, APBB2, PDZD2, LAMP5, TM9SF3, EPYC, MUC13, NRBF2, UPK3B, EPCAM, ANOS1,
TIGAR, CAMK2N1, FGG, EMX2, PPP1R3C, FGFR3, PFN2, DHTKD1, DDA1, CYP1B1, AHNAK2, SCD, ACAA1, EFNB2, MAMLD1, ABCA1, TNFSF10, DACT1, RARRES1, COG7, ADGRL2

Down-regulated or lower (245):
ACSM3 AIM2 AKAP7 ALDH9A1 ALOX5 ANKRD28 APOD AREG ASXL2 ATP10B ATP1B3 AZU1 BACH2 BAZ1A BSG BTN3A2 C2CD5 CAPN2 CASP10 CCDC86 CCNB1 CD320 CD69 CD74 CD79B
CDC20 CDKN1B CENPF CEP170 CHD9 CHIC2 CKB CKM CKS2 CLEC11A CLEC2B COCH COL15A1 COMT COQ8A CPA3 CSRP3 CST7 CSTA CTSG CXCL13 CXCL8 CYP39A1 CYTL1 DCT
DEAF1 DIAPH2 DLK1 DNAJC12 DUSP2 ECM1 ELANE ELAVL4 EMP3 ENTPD1 ESYT1 FAR2 FERMT1 FNTA FUT8 FUT9 G6PC3 GAL GAS1 GASK1B GBP2 GNG12 GOLGA8A GOLGA8H GPR37
HBD HBEGF HEATR1 HEY1 HHEX HLA-DMA HLA-DMB HMG20B HMGB2 HSD17B11 HSPA2 HSPA6 IARS2 IFI44L IFIT1 IFITM1 IFT74 IGF2BP3 IGFBP4 IKBKE IRS2 ITGA6 JAG1 JUP KDM3A
KLF11 KRT1 KRT14 KRT15 LAMC1 LAMC2 LDB3 LRRC2 LSM7 LY6E LYST MAF MAFB MAGEA1 MAGEA12 MAGEA3 MAGEA6 MAGEB2 MAOA MAP3K5 MB MFSD12 MMP1 MMP12 MMP3
MMP7 MPZL2 MRPL23 MS4A3 MT1E MT1H MT1HL1 MT1X MYBPC1 NAV2 NDFIP1 NEK2 NES NFATC4 NGRN NID2 NKX2-2 NNMT NOX1 NPDC1 NR0B1 NTHL1 NUP98 NUSAP1 OPHN1
P4HTM PAN2 PCCB PCMTD2 PCOLCE PDGFC PDGFD PDGFRA PDLIM5 PGAM1 PHLDA1 PHLDA2 PIGF PIP PLIN2 PLK1 PLPPR1 POLRMT POU2AF1 PPARG PRAME PRG2 PRKAR2A PRTN3 PSMB9
PSMD4 PTTG1 QPCT RGS16 RGS5 RNH1 RRM1 RTN2 S100A4 S100A6 S100A7 SATB2 SELENOP SERPINA1 SFRP1 SGCD SGK1 SHB SHOX2 SINHCAF SIRT3 SLC26A3 SLC2A3 SLC37A4 SLC38A2
SLC5A6 SLCO4A1 SMAGP SMYD3 SOBP SOX10 SPEN SPON2 SPRR2B SPRY1 SPRY2 STEAP1 STIMATE SVIL TAP1 TARBP1 TARP TBC1D4 TCERG1 TCF4 TGFBR2 TIAM1 TIMM13 TIMP1 TMEM158
TNF TNNC2 TNNI2 TP63 TRPV2 TSPAN4 TTN TUBB2B TXNIP UBAP2 UBE2S UBR5 UTP18 VAT1 WASHC4 WNT5A YBX3 ZBTB10 ZC3H12A ZEB1
